Organism: Homo sapiens
Source: Harmonizome dataset NIBR DRUG-seq U2OS MoA Box Gene Expression Profiles
Set type: drug perturbation
Association: gene-drug perturbation associations by differential expression of gene following drug perturbation
Measurement: gene expression by RNA-seq

Increased expression (16):
SERP1, APRT, TIMM44, MYL6, FBXW5, KRT81, NT5DC2, WBP1, ARF6, RPL11, VAPA, DMKN, PSMD12, ELOB, PDIA4, AP2S1

Decreased expression (2):
UBE4B, DHRS2

Gene list: BB-62-SZ35_0.1uM
Dose=0.1uM, 1-(3,4-dichlorophenyl)-2-[2-imino-3-(2-methylbenzyl)-2,3-dihydro-1H-benzimidazol-1-yl]ethanol targeting CBX7 (Novartis, 2881134)
Link: https://pubchem.ncbi.nlm.nih.gov/compound/2881134
